Silenced gene: FNDC4
Species: Homo sapiens
Database: CM4AI KOLF21J CRISPRi Gene Perturbation Atlas, Harmonizome

Up-regulated genes (211):
GRHL1, CCR7, STAP1, DDAH1, SUPT20HL1, GSTA1, CCNB3, ASCL1, ACTR3B, C11orf96, TUBA3E, H2AZ1, NPHS1, CACNG1, VSX1, LAIR1, PADI1, TPRKB, AVPR1B, NPIPB8, RPS2, SCGB1A1, NGB, EML2, LOC114841035,
LOC124903233, PPP1R27, GPR55, STK10, SUSD5, LAMB3, ISL2, OR2L2, AFDN, ENKD1, CLEC19A, MACROD1, C9, CETP, FUOM, RNF224, AOX1, IL20RB, SLCO2B1, NPBWR1, CDX2, SLITRK1, PRSS57, NDUFB11, LEUTX,
FBXO39, TAL1, PCDHA5, EZHIP, UCP1, CABP4, MS4A4E, AKAP19, PAG1, PCDHA7, VIPAS39, KRT222, MYH8, NR1I3, IGFBP4, UMOD, ANGPTL5, GPR75, C10orf120, FGF19, SMIM10L2B, DDX25, P2RX2, PRSS54, SLC10A3,
CHRDL2, B9D2, SPEGNB, OR4D9, TBX10, DCXR, DGKD, SPMIP3, SLC10A5, MRM2, FAM9B, MDH2, CHODL, ZNF503, MT3, HBA2, ADRB1, COXFA4L3, OR51A7, OTP, OR1L8, ARHGAP36, TSPAN32, TMEM276-ZFTRAF1, NDUFAF3,
FAM81B, RTP4, CASQ1, SEM1, CEMP1, LOC107986837, TECR, PDF, CFAP97D1, BACC1, OLIG2, CLXN, SMAGP, SERPINB11, NLRP3, BSX, MAGED4, FTCDNL1, TCIRG1, DOC2A, PADI4, OR2AT4, PAX9, GALNT5, GPBAR1,
ARMH2, VPS35, PCDHGA2, VXN, ZBED11, EIF1B, RTN4RL1, JAML, PBOV1, IZUMO4, ANKRD33, NCSTN, CNTF, ERN2, UBQLNL, SLC26A1, CA6, FSIP2, TOPAZ1, KIAA2013, CYP26C1, SLC26A4, CD80, BICC1, SPATA31F3,
DMAC2L, TBC1D21, SYPL2, HHIPL2, ANKK1, CDCA2, NUTM2F, HMX2, ALG1, PDLIM5, ECSCR, MRLN, PRR15L, CHIA, GSTZ1, PLEK2, TMPRSS12, C8orf90, BHMT2, GPR62, IGFL2, SLC28A1, FOXC2, RGS9BP, OARD1,
CLEC7A, PPP1R37, GRAP2, MRC1, SOWAHA, OGDHL, OR5V1, F9, RASSF9, GBA1, PIEZO1, EMSY, P2RX3, FOXRED2, BLOC1S3, SIGLEC16, CCNDBP1, TBC1D10C, ANKRD34A, NAB2, OSR2, KRT19, GDF7, CCN6, ZBTB38,
IFIT1B, MS4A15, BABAM1, OTUB1, SRI, FGF16, ISLR, CLVS1, SH2D1B, TERF1, IRGM
